amoxicillin-5385
Homo sapiens, Harmonizome dataset CMAP Signatures of Differentially Expressed Genes for Small Molecules

Set type: small molecule perturbation
Association: gene-small molecule associations by differential expression of gene following small molecule perturbation
Measurement: gene expression by microarray

Increased expression (99):
- SGK2 (serum/glucocorticoid regulated kinase 2)
- ADGRF5 (adhesion G protein-coupled receptor F5)
- RPL23AP53 (ribosomal protein L23a pseudogene 53)
- CD40 (CD40 molecule)
- PLEKHS1 (pleckstrin homology domain containing S1)
- TEX15 (testis expressed 15, meiosis and synapsis associated)
- SLC67A1-AS (SLC67A1 antisense RNA)
- PPP5C (protein phosphatase 5 catalytic subunit)
- HERC5 (HECT and RLD domain containing E3 ubiquitin protein ligase 5)
- CLCF1 (cardiotrophin like cytokine factor 1)
- NGDN (neuroguidin)
- PTPRJ (protein tyrosine phosphatase receptor type J)
- NPR3 (natriuretic peptide receptor 3)
- PRKACA (protein kinase cAMP-activated catalytic subunit alpha)
- SLCO1C1 (solute carrier organic anion transporter family member 1C1)
- PLK4 (polo like kinase 4)
- SLC6A8 (solute carrier family 6 member 8)
- MRTFA (myocardin related transcription factor A)
- ATP2A2 (ATPase sarcoplasmic/endoplasmic reticulum Ca2+ transporting 2)
- SOS2 (SOS Ras/Rho guanine nucleotide exchange factor 2)
- HLA-DRB6 (major histocompatibility complex, class II, DR beta 6 (pseudogene))
- CDC42EP3 (CDC42 effector protein 3)
- EMC3 (ER membrane protein complex subunit 3)
- WIPF1 (WAS/WASL interacting protein family member 1)
- KRT17 (keratin 17)
- NT5M (5',3'-nucleotidase, mitochondrial)
- TMEFF1 (transmembrane protein with EGF like and two follistatin like domains 1)
- NEDD4L (NEDD4 like E3 ubiquitin protein ligase)
- RUSC2 (RUN and SH3 domain containing 2)
- FSTL1 (follistatin like 1)
- DTNA (dystrobrevin alpha)
- ALDOB (aldolase, fructose-bisphosphate B)
- CTNNA1 (catenin alpha 1)
- MTHFR (methylenetetrahydrofolate reductase)
- ARNT (aryl hydrocarbon receptor nuclear translocator)
- PLCD1 (phospholipase C delta 1)
- FGF23 (fibroblast growth factor 23)
- GPR137 (G protein-coupled receptor 137)
- GPC1 (glypican 1)
- PILRA (paired immunoglobin like type 2 receptor alpha)
- TM4SF1 (transmembrane 4 L six family member 1)
- TMOD1 (tropomodulin 1)
- CD34 (CD34 molecule)
- FLJ11292
- BAIAP3 (BAI1 associated protein 3)
- ODAD2 (outer dynein arm docking complex subunit 2)
- IFIT1 (interferon induced protein with tetratricopeptide repeats 1)
- FANCA (FA complementation group A)
- COL14A1 (collagen type XIV alpha 1 chain)
- TIMP3 (TIMP metallopeptidase inhibitor 3)
- SARM1 (sterile alpha and TIR motif containing 1)
- LEPR (leptin receptor)
- TREX1 (three prime repair exonuclease 1)
- CEP164 (centrosomal protein 164)
- ALS2CL (ALS2 C-terminal like)
- H2BC14 (H2B clustered histone 14)
- CLCN7 (Cl-/H+ antiporter 7)
- SMAD1 (SMAD family member 1)
- KCNIP1 (potassium voltage-gated channel interacting protein 1)
- C8ORF60
- PRPH2 (peripherin 2)
- KCNN1 (potassium calcium-activated channel subfamily N member 1)
- HFE (homeostatic iron regulator)
- LMOD1 (leiomodin 1)
- PEX3 (peroxisomal biogenesis factor 3)
- S100A8 (S100 calcium binding protein A8)
- FBXO21 (F-box protein 21)
- ZFP64 (ZFP64 zinc finger protein)
- VPS53 (VPS53 subunit of GARP complex)
- ATP11A (ATPase phospholipid transporting 11A)
- SPRR1B (small proline rich protein 1B)
- ARIH2 (ariadne RBR E3 ubiquitin protein ligase 2)
- SFI1 (SFI1 centrin binding protein)
- C5AR1 (complement C5a receptor 1)
- RBFOX2 (RNA binding fox-1 homolog 2)
- E2F4 (E2F transcription factor 4)
- TEF (TEF transcription factor, PAR bZIP family member)
- PCLO (piccolo presynaptic cytomatrix protein)
- KLF8 (KLF transcription factor 8)
- HLA-DPA1 (major histocompatibility complex, class II, DP alpha 1)
- OSBPL3 (oxysterol binding protein like 3)
- ERO1B (endoplasmic reticulum oxidoreductase 1 beta)
- ITGB4 (integrin subunit beta 4)
- MAST3 (microtubule associated serine/threonine kinase 3)
- MC5R (melanocortin 5 receptor)
- TGFBR1 (transforming growth factor beta receptor 1)
- SLC7A9 (solute carrier family 7 member 9)
- FCN2 (ficolin 2)
- GPR157 (G protein-coupled receptor 157)
- PSG9 (pregnancy specific beta-1-glycoprotein 9)
- FSTL3 (follistatin like 3)
- ADM (adrenomedullin)
- OLFML2B (olfactomedin like 2B)
- KIF3C (kinesin family member 3C)
- KCNS1 (potassium voltage-gated channel modifier subfamily S member 1)
- WSCD1 (WSC domain sialate O sulfotransferase 1)
- SH3GL3 (SH3 domain containing GRB2 like 3, endophilin A3)
- PDPN (podoplanin)
- ABCC3 (ATP binding cassette subfamily C member 3)

Decreased expression (98):
- ZNF639 (zinc finger protein 639)
- LMCD1 (LIM and cysteine rich domains 1)
- TAB1 (TGF-beta activated kinase 1 (MAP3K7) binding protein 1)
- PIK3C2B (phosphatidylinositol-4-phosphate 3-kinase catalytic subunit type 2 beta)
- ETAA1 (ETAA1 activator of ATR kinase)
- IGSF1 (immunoglobulin superfamily member 1)
- APLP1 (amyloid beta precursor like protein 1)
- H1-3 (H1.3 linker histone, cluster member)
- OR7E156P (olfactory receptor family 7 subfamily E member 156 pseudogene)
- CA5BP1 (carbonic anhydrase 5B pseudogene 1)
- CUZD1 (CUB and zona pellucida like domains 1)
- ALPK1 (alpha kinase 1)
- SAYSD1 (SAYSVFN motif domain containing 1)
- H3C2 (H3 clustered histone 2)
- DGCR11 (DiGeorge syndrome critical region gene 11)
- CD79B (CD79b molecule)
- PARD6A (par-6 family cell polarity regulator alpha)
- SLC44A1 (solute carrier family 44 member 1)
- DRC9 (dynein regulatory complex subunit 9)
- PLXNA3 (plexin A3)
- GTF3C5 (general transcription factor IIIC subunit 5)
- GNG4 (G protein subunit gamma 4)
- PODXL2 (podocalyxin like 2)
- COPZ2 (coat protein complex I subunit zeta 2)
- INKA2 (inka box actin regulator 2)
- NACA2 (nascent polypeptide associated complex subunit alpha 2)
- RBM41 (RNA binding motif protein 41)
- HOXD11 (homeobox D11)
- LMNB1 (lamin B1)
- BAHD1 (bromo adjacent homology domain containing 1)
- LPXN (leupaxin)
- RHOBTB1 (Rho related BTB domain containing 1)
- ADGRG2 (adhesion G protein-coupled receptor G2)
- CLIC2 (CLIC family member 2)
- HCFC2 (host cell factor C2)
- FBXW7 (F-box and WD repeat domain containing 7)
- EXD3 (exonuclease 3'-5' domain containing 3)
- TENT5C (terminal nucleotidyltransferase 5C)
- ELOA2 (elongin A2)
- UBQLN4 (ubiquilin 4)
- INPP5J (inositol polyphosphate-5-phosphatase J)
- CLCN6 (Cl-/H+ antiporter 6)
- GNA14 (G protein subunit alpha 14)
- BBC3 (BCL2 binding component 3)
- EFNA3 (ephrin A3)
- SLC12A9 (solute carrier family 12 member 9)
- EPHX2 (epoxide hydrolase 2)
- DNAJC28 (DnaJ heat shock protein family (Hsp40) member C28)
- CBL (Cbl proto-oncogene)
- HIRA (histone cell cycle regulator)
- YEATS2 (YEATS domain containing 2)
- ERN2 (endoplasmic reticulum to nucleus signaling 2)
- DENND2B (DENN domain containing 2B)
- HOXC5 (homeobox C5)
- CENPQ (centromere protein Q)
- ZNF551 (zinc finger protein 551)
- TMEM212 (transmembrane protein 212)
- DEAF1 (DEAF1 transcription factor)
- ZBTB22 (zinc finger and BTB domain containing 22)
- NAT9 (N-acetyltransferase 9)
- AKR1B10 (aldo-keto reductase family 1 member B10)
- NPM3 (nucleophosmin/nucleoplasmin 3)
- FAM120C (family with sequence similarity 120 member C)
- METTL22 (methyltransferase 22, Kin17 lysine)
- ZKSCAN3 (zinc finger with KRAB and SCAN domains 3)
- RPAP2 (RNA polymerase II associated protein 2)
- KIFC1 (kinesin family member C1)
- CYP1A1 (cytochrome P450 family 1 subfamily A member 1)
- IFT81 (intraflagellar transport 81)
- USP20 (ubiquitin specific peptidase 20)
- FKBP5 (FKBP prolyl isomerase 5)
- ZNF254 (zinc finger protein 254)
- TMUB2 (transmembrane and ubiquitin like domain containing 2)
- KCNK12 (potassium two pore domain channel subfamily K member 12)
- EMSY (EMSY transcriptional repressor, BRCA2 interacting)
- RPH3AL (rabphilin 3A like (without C2 domains))
- SIK1 (salt inducible kinase 1)
- IFI27 (interferon alpha inducible protein 27)
- FBXL2 (F-box and leucine rich repeat protein 2)
- EGFL7 (EGF like domain multiple 7)
- RPL23AP32 (ribosomal protein L23a pseudogene 32)
- GJA9 (gap junction protein alpha 9)
- CTSF (cathepsin F)
- MMP9 (matrix metallopeptidase 9)
- VLDLR (very low density lipoprotein receptor)
- ZNF350 (zinc finger protein 350)
- SLC47A1 (solute carrier family 47 member 1)
- TNS2 (tensin 2)
- CTC1 (CST telomere replication complex component 1)
- MRNIP (MRN complex interacting protein)
- SLC35C1 (solute carrier family 35 member C1)
- SP1 (Sp1 transcription factor)
- ZBED1 (zinc finger BED-type containing 1)
- ETNK2 (ethanolamine kinase 2)
- DZANK1 (double zinc ribbon and ankyrin repeat domains 1)
- PAIP2B (poly(A) binding protein interacting protein 2B)
- DYRK3 (dual specificity tyrosine phosphorylation regulated kinase 3)
- PTPRCAP (protein tyrosine phosphatase receptor type C associated protein)
